Organism: Homo sapiens
Source: Enrichr library LINCS L1000 Chem Pert
Set type: genes differentially expressed after treatment with a drug or compound
Resource: https://clue.io/

Up-regulated or higher (125):
REG1CP, SYNRG, CMAS, DICER1, TBC1D1, COX7A2, AP2S1, CACNG5, UTP14A, ABCD3, CEP76, DCAF11, SHTN1, NOTCH1, SUB1, DYNC1LI2, ZNF586, CNTNAP2, EMG1, CLDN7, TAFAZZIN, GULP1, CAPN10, ADCYAP1, EN1,
ITCH, NRG1, ANXA2P1, AURKA, PPIA, BSPRY, IER3IP1, NABP1, INF2, CYLD, NREP, ETV2, GPR107, COPZ1, TRIM13, DGCR11, DKFZP434A062, HUNK, CSGALNACT2, DUSP5, IFNW1, KDM4A, TGFBR2, DPYSL3, TP53BP1,
PKP3, ARHGAP33, DPY19L2P2, CETN1, HMOX1, HSP90B1, FOXM1, HEMK1, PHKB, HOMER2, PPFIBP2, FBXL12, PTPN2, ING1, MEAK7, NEMP1, TCP10L3, NSUN6, CUL9, OGFRL1, KAT8, CD44, ICA1, ATXN2L, ECPAS,
MIA2, PRKCI, COX7B, CTNNAL1, TLCD3A, PLCE1, COPZ2, YRDC, NR3C1, GRIK1, CFH, LMO4, MELK, TBX10, SMYD3, AKAP13, ACAA2, CPD, PSMA2, PRPSAP2, TAF4, BATF, ARHGAP35, UBE2C, GRIN1,
ID4, LAP3, HNF4G, PHGDH, DTL, ERBIN, PTK2B, AK2, COPS7B, HTR5A, COL11A1, NOS3, ITGA4, EIF1AX, CCL25, KLHL21, ESR1, JPT2, ENTREP3, IL17RC, MPP3, IGHM, CACNG4, DDX28, HIGD1B

Down-regulated or lower (78):
AP3S2, CCDC144A, SESN1, ARAP2, FGA, ASPH, JMJD6, MAPKAPK2, CHRNG, ESS2, QTMAN, B4GALT3, B4GALT1, CACNB2, CD59, CANT1, BTC, ANKRD2, BAZ1B, ELK4, CCN2, E2F4, GATA3, AQP7, BABAM2,
CHP2, ZNF862, HDAC6, POLR2K, ACAT1, COL4A3, BHMT2, CIAO1, NUS1P3, QTGAL, ARL3, ELP5, EPHB1, KLF3-AS1, PCM1, DSP, DCAF7, STAT5B, DDX3X, EGFR, UBE2J1, ATXN7L1, FPGS, ABCC5, IFNA2,
CD4, ICAM3, NRF1, AOAH, COMMD8, AKR1C1, HS3ST1, DAG1, DAXX, GZMB, CA4, BAD, ACRV1, UFM1, CDC42EP4, EPB41L1, CYP2A7, HBB, RECK, HAND2, SMNDC1, FERMT2, CHD3, PLS1, CD24,
ARMH3, ATP7A, ARHGAP33

Set: CPC006 NOMO1 6H-tl hras26 brd-k01877528-10.0
